# cbfb_19800266_t_reg_lof_mouse_gpl1261_gds3577

Organism: Mus musculus (genes given as human orthologs)
Source: Harmonizome dataset GEO Signatures of Differentially Expressed Genes for Transcription Factor Perturbations
Set type: transcription factor perturbation
Association: gene-transcription factor associations by differential expression of gene following perturbation of transcription factor
Measurement: gene expression by microarray

Increased expression (34):
SELENOO, DRC3, RFX7, WDR17, CCDC106, ZNF672, SLC25A44, SEMA3F, RNF138, FAM219A, CTBP2, KCNH3, TUBB4B, DDX46, CD151, CLTRN, HTR2C, LHFPL4, TMEM72, HACD1, TNFRSF11B, B4GALNT2, ACSS2, RSPO3, ZPBP,
LAMA4, CAVIN1, FAM163B, GJC3, HOXA10, HUS1, TSPAN4, PSME4, NEURL1

Decreased expression (93):
- TRIM6-TRIM34 (TRIM6-TRIM34 readthrough)
- MDGA1 (MAM domain containing glycosylphosphatidylinositol anchor 1)
- TMEM150A (transmembrane protein 150A)
- SRBD1 (S1 RNA binding domain 1)
- CSNK1A1 (casein kinase 1 alpha 1)
- OAZ1 (ornithine decarboxylase antizyme 1)
- THBS1 (thrombospondin 1)
- ITGA3 (integrin subunit alpha 3)
- MAGI3 (membrane associated guanylate kinase, WW and PDZ domain containing 3)
- NCAM1 (neural cell adhesion molecule 1)
- CCDC191 (coiled-coil domain containing 191)
- VAV3 (vav guanine nucleotide exchange factor 3)
- GAS7 (growth arrest specific 7)
- MEX3C (mex-3 RNA binding family member C)
- BCL10 (BCL10 immune signaling adaptor)
- LHX6 (LIM homeobox 6)
- ST7L (suppression of tumorigenicity 7 like)
- PAIP1 (poly(A) binding protein interacting protein 1)
- TMEM218 (transmembrane protein 218)
- RAMP1 (receptor activity modifying protein 1)
- DGKB (diacylglycerol kinase beta)
- ZBTB10 (zinc finger and BTB domain containing 10)
- AGBL3 (AGBL carboxypeptidase 3)
- ANXA13 (annexin A13)
- PHF20 (PHD finger protein 20)
- HRH4 (histamine receptor H4)
- MGA (MAX dimerization protein MGA)
- XK (X-linked Kx blood group antigen, Kell and VPS13A binding protein)
- EBNA1BP2 (EBNA1 binding protein 2)
- BMP8B (bone morphogenetic protein 8b)
- KLHDC3 (kelch domain containing 3)
- SEBOX (SEBOX homeobox)
- GRIN1 (glutamate ionotropic receptor NMDA type subunit 1)
- FGF3 (fibroblast growth factor 3)
- C16orf90 (chromosome 16 open reading frame 90)
- PALLD (palladin, cytoskeletal associated protein)
- XPO4 (exportin 4)
- NHEJ1 (non-homologous end joining factor 1)
- PRRX1 (paired related homeobox 1)
- GATA6 (GATA binding protein 6)
- PRSS2 (serine protease 2)
- PRPS2 (phosphoribosyl pyrophosphate synthetase 2)
- SPART (spartin)
- RPRD1A (regulation of nuclear pre-mRNA domain containing 1A)
- CD109 (CD109 molecule)
- RNF220 (ring finger protein 220)
- SESN3 (sestrin 3)
- ERI3 (ERI1 exoribonuclease family member 3)
- GPR162 (G protein-coupled receptor 162)
- KDM2B (lysine demethylase 2B)
- DYM (dymeclin)
- METAP1 (methionyl aminopeptidase 1)
- STEAP2 (STEAP2 metalloreductase)
- SERP2 (stress associated endoplasmic reticulum protein family member 2)
- DNAAF5 (dynein axonemal assembly factor 5)
- HAPLN1 (hyaluronan and proteoglycan link protein 1)
- MMP2 (matrix metallopeptidase 2)
- AQP5 (aquaporin 5)
- WWC1 (WW and C2 domain containing 1)
- ST8SIA3 (ST8 alpha-N-acetyl-neuraminide alpha-2,8-sialyltransferase 3)
- DPH1 (diphthamide biosynthesis 1)
- PBX4 (PBX homeobox 4)
- RAB6A (RAB6A, member RAS oncogene family)
- GRIK4 (glutamate ionotropic receptor kainate type subunit 4)
- CDKL4 (cyclin dependent kinase like 4)
- KCTD15 (potassium channel tetramerization domain containing 15)
- PTRH1 (peptidyl-tRNA hydrolase 1 homolog)
- EFL1 (elongation factor like GTPase 1)
- PIGO (phosphatidylinositol glycan anchor biosynthesis class O)
- ADRA2A (adrenoceptor alpha 2A)
- LMNA (lamin A/C)
- SLC5A3 (solute carrier family 5 member 3)
- ASCL1 (achaete-scute family bHLH transcription factor 1)
- GRM2 (glutamate metabotropic receptor 2)
- EIF3F (eukaryotic translation initiation factor 3 subunit F)
- ELMOD3 (ELMO domain containing 3)
- SSC5D (scavenger receptor cysteine rich family member with 5 domains)
- FAM110B (family with sequence similarity 110 member B)
- KAZN (kazrin, periplakin interacting protein)
- LRRC8E (leucine rich repeat containing 8 VRAC subunit E)
- TRIM9 (tripartite motif containing 9)
- TM7SF3 (transmembrane 7 superfamily member 3)
- MFHAS1 (multifunctional ROCO family signaling regulator 1)
- LETM1 (leucine zipper and EF-hand containing transmembrane protein 1)
- CDS2 (CDP-diacylglycerol synthase 2)
- ROBO1 (roundabout guidance receptor 1)
- PWWP2A (PWWP domain containing 2A)
- LETM2 (leucine zipper and EF-hand containing transmembrane protein 2)
- CRABP2 (cellular retinoic acid binding protein 2)
- TAF9B (TATA-box binding protein associated factor 9b)
- PTPRK (protein tyrosine phosphatase receptor type K)
- TRIM68 (tripartite motif containing 68)
- CYP3A5 (cytochrome P450 family 3 subfamily A member 5)

Study: GDS3577
Link: http://www.ncbi.nlm.nih.gov/geo/query/acc.cgi?acc=GDS3577
